Gene set: BRD-K09854848_-666_A375_6.0_h_10.0_um
Species: Homo sapiens
Database: Harmonizome dataset LINCS L1000 CMAP Signatures of Differentially Expressed Genes for Small Molecules
Set type: small molecule perturbation
Association: gene-small molecule associations by differential expression of gene following small molecule perturbation
Measurement: gene expression by L1000 assay

Increased expression (62):
- SGK1 (serum/glucocorticoid regulated kinase 1)
- NR4A2 (nuclear receptor subfamily 4 group A member 2)
- EGR1 (early growth response 1)
- EGR3 (early growth response 3)
- JUN (Jun proto-oncogene, AP-1 transcription factor subunit)
- CILP (cartilage intermediate layer protein)
- RGS2 (regulator of G protein signaling 2)
- H2BC7 (H2B clustered histone 7)
- TXNL4B (thioredoxin like 4B)
- IER5 (immediate early response 5)
- CNN3 (calponin 3)
- LAPTM5 (lysosomal protein transmembrane 5)
- HSPA2 (heat shock protein family A (Hsp70) member 2)
- RGS16 (regulator of G protein signaling 16)
- ID4 (inhibitor of DNA binding 4)
- PCDH9 (protocadherin 9)
- EGR2 (early growth response 2)
- MT1F (metallothionein 1F)
- MT1M (metallothionein 1M)
- HMOX1 (heme oxygenase 1)
- ATF3 (activating transcription factor 3)
- DNAJB1 (DnaJ heat shock protein family (Hsp40) member B1)
- MT1E (metallothionein 1E)
- NR4A1 (nuclear receptor subfamily 4 group A member 1)
- LOC100505650
- APOC1 (apolipoprotein C1)
- NUPR1 (nuclear protein 1, transcriptional regulator)
- PPP1R15A (protein phosphatase 1 regulatory subunit 15A)
- PDE4B (phosphodiesterase 4B)
- ZFP36 (ZFP36 zinc finger CCCH-type)
- PMAIP1 (phorbol-12-myristate-13-acetate-induced protein 1)
- JUNB (JunB proto-oncogene, AP-1 transcription factor subunit)
- CDKN1A (cyclin dependent kinase inhibitor 1A)
- SH3BGRL (SH3 domain binding glutamate rich protein like)
- RUBCNL (rubicon like autophagy enhancer)
- 1060P11.3
- HBB (hemoglobin subunit beta)
- PON3 (paraoxonase 3)
- H2BC9 (H2B clustered histone 9)
- UGDH (UDP-glucose 6-dehydrogenase)
- UCP2 (uncoupling protein 2)
- H2BC6 (H2B clustered histone 6)
- NRCAM (neuronal cell adhesion molecule)
- BTG2 (BTG anti-proliferation factor 2)
- KLF6 (KLF transcription factor 6)
- CENPU (centromere protein U)
- H2AC8 (H2A clustered histone 8)
- RGS1 (regulator of G protein signaling 1)
- DUSP2 (dual specificity phosphatase 2)
- DUSP1 (dual specificity phosphatase 1)
- SPARCL1 (SPARC like 1)
- TNFAIP3 (TNF alpha induced protein 3)
- MAP1LC3B (microtubule associated protein 1 light chain 3 beta)
- HYOU1 (hypoxia up-regulated 1)
- PTGER4 (prostaglandin E receptor 4)
- CD99 (CD99 molecule (Xg blood group))
- GADD45B (growth arrest and DNA damage inducible beta)
- FILIP1L (filamin A interacting protein 1 like)
- SERPINA3 (serpin family A member 3)
- H2BC8 (H2B clustered histone 8)
- PLA2G2A (phospholipase A2 group IIA)
- CHI3L1 (chitinase 3 like 1)

Decreased expression (34):
AUTS2 B3GNT1 BASP1 BLCAP BST2 BTBD3 CCNB1 CEACAM6 CSTA DKK1 DUSP4 EMG1 FKBP1B HCP5 HOXA5 IMP3 ITPR1 KRT18 LAPTM4B LBR MARCKS MME NR2F6 NRIP1 PCNA
PEG10 PFN2 PGAM1 PTX3 SCNN1A SERPINB5 SLC25A11 TNS3 ZBED5
